ACSL4
Homo sapiens, Harmonizome dataset LINCS L1000 CMAP CRISPR Knockout Consensus Signatures

acyl-CoA synthetase long-chain family member 4. The protein encoded by this gene is an isozyme of the long-chain fatty-acid-coenzyme A ligase family. Although differing in substrate specificity, subcellular localization, and tissue distribution, all isozymes of this family convert free long-chain fatty acids into fatty acyl-CoA esters, and thereby play a key role in lipid biosynthesis and fatty acid degradation. This isozyme preferentially utilizes arachidonate as substrate. The absence of this enzyme may contribute to the mental retardation or Alport syndrome. Alternative splicing of this gene generates 2 transcript variants. [provided by RefSeq, Jul 2008] (NCBI Entrez Gene Database, 2182)

Link: https://ncbi.nlm.nih.gov/gene/2182
Set type: gene perturbation
Association: gene-gene associations by differential expression of gene A following perturbation of gene B
Measurement: gene expression by L1000 assay

Increased expression (249):
ACAT2, SPRED2, CXCL14, CXADR, BHLHE41, MAP7, RAPGEF5, COPS7A, SPARC, BPHL, CDH1, ADO, WDR7, TMEM176A, FGFR3, TMEM176B, FAR2, ADD3, THBS2, AQP3, DEGS1, RGS5, SORL1, DPYSL3, HLA-DRA,
TYRP1, L1TD1, ZNF318, ANKS1B, HAL, ESRP1, FA2H, IMPDH2, ATP10B, PRKDC, MTARC1, PLAT, NVL, TUBB2B, SELENOP, LEFTY1, CEACAM5, ALDH5A1, CPVL, DHFR, PECR, SUCLG2, CD1E, CD93, XPO7,
LORICRIN, PEBP1, FCGBP, TUBB2A, BMP7, RGCC, AUTS2, GNAS, SPRY4, CPS1, NEBL, TFDP1, HSD17B4, SHTN1, ALDOC, ENO2, ACTA2, GCA, RETREG1, ITGB2, SLC39A8, OLFM1, BZW1, MUC4, ESD,
FERMT1, LRP4, CNPY3, SELL, ITM2C, TADA2A, UGT2B4, SLC35A5, CD99, SLC6A1, HSD11B1, PTPRD, EIF1AY, HEATR1, HSP90AA1, OXA1L, GNAQ, MYO1D, SEMA5A, NOLC1, TFF1, CD1B, KRT1, AZIN1, PCYOX1L,
RCAN1, LAMP3, MMP3, CYP39A1, TCN1, CLNS1A, CRIP1, HLA-DRB1, FKBP5, CYP2B6, TSPAN3, SATB2, EXOC5, HIP1, GNA13, THY1, ACOT7, PNMA8A, VANGL1, ARG1, SPRR1B, HOXC6, PJA2, PLPBP, RBBP4,
SORD, SLC2A3, HMGB1, SLA, AQP9, GPA33, IGF1, LTBP1, MUC2, KLF4, ERLIN2, B3GNT1, KDM5D, CCNF, ACKR3, CSPG5, SERPINB4, HLA-DPA1, SET, MAFB, TFF3, MAP2K6, XRCC5, A2M, ETS2,
ACAT1, LAMP5, RARRES1, HSPD1, RAB25, MBD1, UPB1, KRT2, EPHB2, NOTCH3, SLCO1B3, RCN2, ANOS1, DOCK1, BACE1, MYO1B, PTPRZ1, TAF9B, MSLN, TGFB3, DDX11, TMEM45A, OGDHL, AHCY, AK5,
NUCKS1, STIMATE, CYP4A11, CALD1, RNF144A, LSM5, FABP7, UGT2B15, TOMM20, MAB21L2, ASCL1, TMEM230, SERINC5, CHEK1, FABP1, MTR, MTHFD1, PAIP2B, DAXX, GREM1, GNMT, MPDZ, ENPP2, LANCL1, NOX1,
CBFB, CYFIP2, ZNF395, SARAF, LIG1, SMARCC1, ZNF204P, CETN3, ARSL, CYP26A1, NUDT21, EHHADH, PMP2, DLAT, CPE, SLC4A4, HOXA5, RPS4Y1, PBK, SPINK5, SERPINF1, FXYD6, ERBB3, NANOG, SCNN1A,
SEPTIN8, SCG5, SYK, ACYP1, AMACR, KIF15, EMP2, ZFP36L2, PLP1, CEMIP, MMP12, PRKCQ, ARHGAP19, PLGRKT, TMEM204, CD1A, NRN1, ERG28, TRIP13, THEMIS2, CDCA3, GLO1, HLA-DQA1, TMPRSS4

Decreased expression (248):
LTF HSPA1A DNAJA3 KRT7 SSBP2 AKR1C3 HSPB1 PEG10 GABRP GNA11 EGR1 AMIGO2 H2BC12 RTN2 CRYAB MAGEA3 H1-2 TPD52L1 TM4SF1 ASNS GNG11 DUSP5 TNNT1 MMP7 MYBPC1
CYP1B1 TGFB1 KRT19 CKM S100P MT1E HPGD KRT23 VTCN1 DLK1 GPX3 AKR1B10 G6PD CHAC1 MDK BSG CITED2 DKK1 GADD45A DES AMDHD2 MEIS2 DHRS2 FABP4 CSRP3
AZGP1 PLK2 TNNC2 AKR1B1 MT1G PSCA MBOAT7 TAX1BP3 RHOBTB3 ALDH1A1 RND3 HERPUD1 RNF6 NUPR1 ALOX5 CXCL10 CRISP3 SLN ACTA1 CCNG2 MB INPP4B TNFRSF12A CDC34 SLPI
IFI6 COCH TYMP ZNF91 USP3 HSPB8 AKR1C1 PBXIP1 MTCL1 AKR1C2 KLHL41 PPP1R15A TNFSF10 ADIPOQ GLS CD40 MYL1 FTH1 JCHAIN STK26 AIM2 SFRP1 JUNB SLC38A1 NIBAN1
TNNI2 NXN P3H2 ISG15 CIDEC G0S2 PHACTR2 EIF2AK3 ZEB1 PDGFC ANKRD10 IFRD1 GALE IFIT3 STC2 ATF3 AKAP8L BLVRB GCNT3 SULT1C2 BAD PLXNB2 PCP4 H2BC5 ACTC1
TUFT1 COMT PPP1R3C CHI3L1 NIT1 GMPR EOLA1 CHST2 H2AC6 TNNC1 KRT18 TUBA4A CXCL13 EOLA2 SRC MYL2 BCL2L1 MYOT ELAPOR1 MT1F VEGFC APOBEC3B SSX1 CAV1 SMURF2
FLNA KRT16 CTSH TTN PROM1 MET HACD1 NEAT1 CXCL11 PDLIM5 FADS3 VGLL4 SRCAP EEF1A2 NRCAM HHEX LTBP2 ABCC1 ACADVL FNDC3B WTAP DDIT3 DEPTOR HS2ST1 STAM
EMP3 HSPB7 ATP2A1 COL2A1 BST2 FHL1 MYH2 LHFPL2 MBOAT2 OSR2 TIPARP CEACAM1 TRIB3 ARMCX1 POU2AF1 TFPI2 SLC25A4 RHOD SGK1 AKAP8 PLEKHM1 CD70 PARP12 RRAGD MYL11
NAMPT GGT1 IL6 PMP22 UBE2M MRPL12 PLCB1 PENK MYBPC2 APOBEC3G ENTREP1 MT1X SORBS2 IER5 ARMCX3 ABHD3 MYC HERC6 ADRB2 PPL VASP MIR22HG DMPK LGALS3 MAGEA12
SLC24A3 SLC26A2 TMEM158 EMC3 TLE4 GDPD3 CYB5R1 PLXND1 ELF4 RHOB BMP4 IDO1 CDK8 MRPS12 CLU MITF SOX9 CHRDL1 SST DLGAP4 NT5E CCL8 NADK
